Set: GSE196780 1 V 0 PUERARIN MOUSE
Species: Mus musculus
Database: Enrichr library RummaGEO DrugPerturbations 2025
Study: GSE196780
Set type: genes differentially expressed after treatment with a drug or compound
Resource: https://rummageo.com/

Up-regulated or higher (5):
- Ivl (involucrin)
- Rasl10b (RAS-like, family 10, member B)
- Serpinb12 (serine (or cysteine) peptidase inhibitor, clade B (ovalbumin), member 12)
- St8sia3 (ST8 alpha-N-acetyl-neuraminide alpha-2,8-sialyltransferase 3)
- Trim58 (tripartite motif-containing 58)
